Set: PIK3C2A
Species: Homo sapiens
Database: Enrichr library LINCS L1000 CRISPR KO Consensus Sigs
Set type: genes differentially expressed after knockdown, knockout, mutation or overexpression of the named gene
Resource: https://maayanlab.cloud/sigcom-lincs/#/Download

Up-regulated or higher (241):
BMP2, NID2, FGFR3, P4HA2, KCNK1, MID1IP1, ZBED2, SERINC5, RABGAP1L, DOCK9, THBS4, KCNJ16, RAB9A, UPK3B, SLC38A2, TNNC1, CDKN1A, CEACAM6, IRS1, BCAS1, S100A11, MLPH, UST, SAT1, GPRC5C,
QPCT, YIPF3, HSPB8, SDC4, FXR1, RIN2, SORD, CLDN1, RAB11FIP1, APOLD1, CRISPLD2, BGN, ABCG1, DHRS2, RGS1, PPP1R3C, RALBP1, RRAGD, KLK11, TMEM100, KLF5, SLPI, ZMIZ1, HMGCS1, BAG3,
CCN2, KLF9, AKAP9, SLC1A1, ST3GAL5, CD163, ASAP2, CCP110, EMP2, SLC19A2, C7, KLHL24, EGR2, LIMCH1, GPNMB, NDNF, SPINT1, CHAC1, ERAP2, MAGEA3, CLIC3, NAGK, ATOX1, VWF, ARHGDIB,
NUAK1, ELMO1, C1QB, MACO1, PSCA, NR4A1, SLC31A2, HOMER1, NT5C2, SIK1, RHOBTB3, MECOM, HMGCS2, RFTN1, CCN1, PHLDA1, THBD, SLC39A8, FRY, ANXA3, SH3BP4, TACSTD2, BRINP3, MNAT1, ANOS1,
DMTF1, TSPAN8, FXYD3, RETREG2, KAZN, SPARCL1, AQP3, PIGP, SIM2, MAP7, CYP2J2, IFI27, WASL, GPRC5A, ANXA10, ZMAT3, TCTA, BASP1, PTK6, GPX3, SYT17, ACOT13, CYB5R1, TNNT1, DAPK1,
ATF3, STX7, ARHGAP29, KRT13, COBL, LCN2, PALLD, SEPHS2, CACNA2D2, RGS16, TNS3, PRKCZ, MID1, SNAI2, SYNE1, AEBP1, LEF1, TMSB15A, STK10, PXDC1, ADCY9, CPB1, GSK3B, NPL, AOPEP,
BUD31, RHOB, MAGEA12, CYP4B1, DUSP5, INHBA, ASAH1, PCSK6, GAB2, TSPAN13, FOSB, KLF4, DNAJA3, RGS5, SGK1, ELL2, SCNN1A, TM4SF1, MAFB, KCNJ15, AGR2, PODXL, GRN, TSPAN1, ATP6V1G1,
KRT19, BHLHE41, MYOF, VAMP8, CHST15, APBB2, MAGEB2, S100P, MAGEA6, VNN1, IL6, COL11A1, EZR, UTP14A, PAPSS2, C5AR1, ATP6V1C1, SLC7A11, ASCL1, DLC1, MSMB, UPK1B, ADIRF, ARG1, CLDN7,
ITM2C, ASS1, EHD3, HSPA1A, PCDH17, HOPX, WWC1, SHROOM2, PIR, DNAJB6, PERP, GATA6, KLK10, MTUS1, KRT18, ADGRF5, NPC1, RETREG1, PLPP1, ALCAM, IRS2, EGR1, CHIC2, HGF, ATG101,
NMRK1, POLD4, MAGED2, STC1, DNAJC1, KRT7, WWC2, PDGFC, MSLN, AKAP12, TENT5A, EPHA2, INSR, HSD17B6, AQP9, HSPA6

Down-regulated or lower (244):
ABCB1 ACAT1 ACTB ACTG2 ADAM28 ADIPOQ ADORA2B AFP AGPAT5 AK4 ALB ALDH7A1 ANP32E ANPEP AOC1 AP1S2 APEX1 APLP2 APOH ASGR2 ASPH ASRGL1 ATP2B4 ATP6V0E2 BCL11A
BIRC5 BOP1 BSG BTBD2 CA11 CA14 CALML4 CAMK2B CASP1 CASP2 CCNA2 CCNB2 CD200 CD320 CD36 CDC20 CDHR1 CDK2AP1 CDKN1B CEACAM1 CENPF CHGB CHI3L1 CHRDL1 CIDEC
CKB COMMD8 CRABP1 CXCL14 DCUN1D4 DDX3Y DEFA6 DLGAP5 DMTN DNASE1L3 DPEP1 DPP4 DPYD ECI2 EFEMP1 EFNA5 EIF1AY EMP3 EMX2 ENO2 ENPP2 EPHB3 EREG ESD ETFB
FABP1 FADS2 FASN FBN2 FCER1A FGB FGG GABRP GAS1 GCA GLB1L2 GLS GPA33 GRB7 HAUS4 HBD HMGB2 HNMT HOXB2 HOXB5 HOXB6 HOXB7 HPRT1 HSPB6 HSPB7
IDH2 IFITM1 IFITM2 IFITM3 IGFBP5 IGFBP6 IMPA2 ITGA7 IVNS1ABP KCNMB1 KCNN4 KDELR2 KDM5D KLF1 KRT14 KRT2 LGALS1 LMNB1 LMNB2 LPAR6 LRIG1 LRRC8D LSM2 LSM5 LSM7
LST1 LTB LTF MAP2K6 MDFIC MED24 MEX3D MFAP5 MME MMP12 MPP1 MSX1 MT1E NCAPD3 NCAPG2 NDRG2 NEFH NES NETO2 NFIC NME4 NNAT NOX1 NPY NSMAF
NTS NUCKS1 OLA1 OLFM4 OXA1L PCK1 PCLAF PCP4 PCSK1N PDLIM4 PDZRN3 PEG10 PIGR PLAC8 PLAGL1 PLEKHB1 PLOD2 PLS1 PMEL POLE2 PPBP PPP1CB PPP1R1A PRDX2 PRKAR2B
PRKDC PRKRA PRR7 PSIP1 PTGER3 PTP4A3 PTPRO PTX3 PUF60 RAB4A RANBP1 RARRES1 RBM3 RBM38 REC8 REG3A RNF43 RNH1 RNPS1 RPS4Y1 RRM1 RRS1 RUBCNL S100B SCG2
SEC23A SELENBP1 SELENOP SFRP1 SLC16A1 SLC2A4RG SLC47A1 SLC4A1 SLC5A6 SLC6A8 SMTN SNAP25 SNRNP40 SORBS1 SP3 SPINK2 SRC ST6GAL1 STMN2 SUMO3 TARBP1 TGFBR3 THBS1 THOC7 TKT
TMEM123 TMEM158 TNC TNFAIP8 TPX2 TRAF5 TRPS1 TTC38 TUBA1A TUBB2A TUBB3 TXNDC9 UBB USP9Y VCAN VIL1 VTCN1 ZFP36L2 ZNF43
